PHF1
Homo sapiens, Harmonizome dataset CM4AI KOLF21J CRISPRi Gene Perturbation Atlas

PHD finger protein 1. This gene encodes a Polycomb group protein. The protein is a component of a histone H3 lysine-27 (H3K27)-specific methyltransferase complex, and functions in transcriptional repression of homeotic genes. The protein is also recruited to double-strand breaks, and reduced protein levels results in X-ray sensitivity and increased homologous recombination. Multiple transcript variants encoding different isoforms have been found for this gene. [provided by RefSeq, May 2009] (NCBI Entrez Gene Database, 5252)

Set type: gene perturbation
Association: gene-gene perturbation associations by differential expression of gene A following perturbation of gene B
Measurement: gene expression by RNA-seq

Increased expression (179):
CCDC177, UGT2B4, TCEA3, ZC2HC1B, CNTN6, CCDC42, NUPR1, DRD2, ARL14EPL, DIPK1C, FNDC9, C2orf78, GPR62, PGR, CALCA, LONRF3, KCNA2, MYBPC3, MAGEB3, TNFRSF17, PGBDF, OR2A5, SLC26A1, MS4A4A, CDH5,
PDE6C, OR5H2, KLF17, SLC22A16, PAX3, NAA11, TREML1, OR7A17, OR52B2, SLC28A2, RGPD4, TNFRSF9, NOTUM, TPSD1, ADAMTSL5, MYOM2, GPR26, GABRA6, ADH1B, TYW1B, SULT1A4, LBX2, VSX2, OR2T8, SPEM1,
GPR33, GPR35, ST6GALNAC1, YIPF2, PPP1R2B, BNIP5, H2BW1, H2BW2, TMEM238L, SPAAR, CPNE8-AS1, PPIAL4H, FMOD, PKD2L1, TBC1D3B, UROC1, OR2AT4, OR1R1, TLR1, KLF18, TBX3, TCF23, ARMS2, CCR3, FGFBP2,
TAS1R1, DOK2, PROZ, ABCC12, TBC1D3I, RORA, SMIM23, C2orf66, MAB21L2, RNF224, APOL4, AGXT2, GCM1, OR2F1, KCNN4, PATE2, NANOGNB, TRIP6, HSPB9, C18orf63, EFCAB3, MC5R, ADGRA1, CROCC2, FOSB,
CHRM4, DNTT, ALDH3A1, TMPRSS12, SGCA, SERPINB3, CASQ2, CYP4A22, ADAM18, PTGS2, TAS2R10, BTG4, CTRB1, SPATA31A1, TRMU, KLK15, EPGN, SPATA9, AMIGO3, SPINK6, C8B, GPR61, SMCO1, AVP, GAPDHS,
PADI4, GOLGB1, PHF12, TOB1, GK, TGFBR3L, TSC2, CEBPG, GSTA4, MCM4, CCNT1, FBXO38, DBF4B, TRO, NRSN1, MAPKBP1, NAA20, ATXN7L3B, BANK1, NR4A3, C1orf35, FHAD1, EEF2, TOR1AIP1, ZNF404,
CCDC50, UGT3A1, MTMR9, PAX5, IL2RA, KCNE4, TMEM263, PTGR3, USH1C, RASSF1, NEU4, CIRSR, ZNF337, MTR, NR5A2, USP42, GPBP1, SPSB3, COX17, CDK5RAP1, MERTK, CCT6B, AEBP2, ZNF532, STX2,
SRFBP1, DMAC2L, TMEM109, MRPS23

Decreased expression (99):
C11orf16, DKKL1, ERFE, C17orf100, SEMA4F, C1orf162, C6orf118, SLCO1C1, FRK, LAMP3, AP5M1, FOLR1, ANKRD33, PARP3, ICAM4, KCNJ9, ASB12, ADGB, DRP2, CD164L2, DLX4, SERPINA10, CATSPER3, CCDC83, CMKLR1,
PCDHGB1, FAM135B, AGAP2, LRRC25, PLET1, KLHDC2, H3-5, DKK1, HAO2, PCDHGB2, PRRT1, ACER1, F11, CCNYL1, MAGI3, NRIP3, ZNF749, COL16A1, FAM13B, HSD17B3, LAMB2, FDX2, NMNAT2, RAB37, RNF5,
DMKN, C7orf25, ACSS1, MUC1, UBXN2A, FBP1, INO80C, PCDHA9, MET, TEPSIN, NR2E3, TET1, RNF180, S100A16, ARHGAP29, CBX7, ATL1, RHEB, SPINT1, RILPL2, SEC61B, TTYH1, PDCD1, RABIF, CFAP99,
SPDYE10, ADHFE1, CARF, SYCP2L, ENTPD2, THOC1, GLA, SYN1, MBLAC1, DYDC1, FRMPD1, SYP, KIF12, NGFR, TMEM80, TJP1, STARD5, ARHGEF1, CDKN2D, LINGO2, TMEM204, ANXA1, H4C11, KCNH2
